Cysteamine (hydrochloride)_LS 180
Homo sapiens, Harmonizome dataset Tahoe Therapeutics Tahoe 100M Perturbation Atlas

Cysteamine (hydrochloride) perturbation in LS 180 cell line (Tahoe Therapeutics)

Set type: drug perturbation
Association: gene-drug perturbation associations by differential expression of gene following drug perturbation
Measurement: gene expression by RNA-seq

Increased expression (100):
- MUC6 (mucin 6, oligomeric mucus/gel-forming (gene/pseudogene))
- RPS6 (ribosomal protein S6)
- FAT1 (FAT atypical cadherin 1)
- TNS4 (tensin 4)
- FTH1 (ferritin heavy chain 1)
- CEMIP (cell migration inducing hyaluronidase 1)
- AREG (amphiregulin)
- SLC12A2 (solute carrier family 12 member 2)
- GAPDH (glyceraldehyde-3-phosphate dehydrogenase)
- HSP90AA1 (heat shock protein 90 alpha family class A member 1)
- RPS2 (ribosomal protein S2)
- MUC5B (mucin 5B, oligomeric mucus/gel-forming)
- MUC5AC (mucin 5AC, oligomeric mucus/gel-forming)
- HSPA8 (heat shock protein family A (Hsp70) member 8)
- VEGFA (vascular endothelial growth factor A)
- SPTBN1 (spectrin beta, non-erythrocytic 1)
- RPS12 (ribosomal protein S12)
- EEF2 (eukaryotic translation elongation factor 2)
- P4HB (prolyl 4-hydroxylase subunit beta)
- RPL3 (ribosomal protein L3)
- ABHD2 (abhydrolase domain containing 2, acylglycerol lipase)
- KTN1 (kinectin 1)
- H1-0 (H1.0 linker histone)
- SRRM2 (serine/arginine repetitive matrix 2)
- MYO1E (myosin IE)
- POTEF (POTE ankyrin domain family member F)
- NFAT5 (nuclear factor of activated T cells 5)
- MYH9 (myosin heavy chain 9)
- PHLDA1 (pleckstrin homology like domain family A member 1)
- SOX9 (SRY-box transcription factor 9)
- SLC2A1 (solute carrier family 2 member 1)
- PPDPF (pancreatic progenitor cell differentiation and proliferation factor)
- PABPC1 (poly(A) binding protein cytoplasmic 1)
- ENO1 (enolase 1)
- APLP2 (amyloid beta precursor like protein 2)
- CTNNB1 (catenin beta 1)
- RPS3 (ribosomal protein S3)
- HSP90AB1 (heat shock protein 90 alpha family class B member 1)
- ATP5F1B (ATP synthase F1 subunit beta)
- LGR4 (leucine rich repeat containing G protein-coupled receptor 4)
- PCBP2 (poly(rC) binding protein 2)
- RPL27 (ribosomal protein L27)
- NDRG1 (N-myc downstream regulated 1)
- TXNIP (thioredoxin interacting protein)
- BRD2 (bromodomain containing 2)
- TPM4 (tropomyosin 4)
- CADPS (calcium dependent secretion activator)
- LDHA (lactate dehydrogenase A)
- ACTN4 (actinin alpha 4)
- ITGB4 (integrin subunit beta 4)
- EIF3A (eukaryotic translation initiation factor 3 subunit A)
- PTEN (phosphatase and tensin homolog)
- MT2A (metallothionein 2A)
- SLC38A2 (solute carrier family 38 member 2)
- RPL21 (ribosomal protein L21)
- RNF145 (ring finger protein 145)
- PDIA3 (protein disulfide isomerase family A member 3)
- RPS26 (ribosomal protein S26)
- RPS8 (ribosomal protein S8)
- EEF1G (eukaryotic translation elongation factor 1 gamma)
- RPS27 (ribosomal protein S27)
- LOC112694756 (uncharaterized LOC112694756)
- SEPTIN9 (septin 9)
- RBPJ (recombination signal binding protein for immunoglobulin kappa J region)
- PNN (pinin, desmosome associated protein)
- MBNL1 (muscleblind like splicing regulator 1)
- SPTAN1 (spectrin alpha, non-erythrocytic 1)
- CEMIP2 (cell migration inducing hyaluronidase 2)
- POLR2A (RNA polymerase II subunit A)
- PFN1 (profilin 1)
- RPS29 (ribosomal protein S29)
- CUX1 (cut like homeobox 1)
- RPL11 (ribosomal protein L11)
- AKAP13 (A-kinase anchoring protein 13)
- RPL37 (ribosomal protein L37)
- NCOR2 (nuclear receptor corepressor 2)
- MACF1 (microtubule actin crosslinking factor 1)
- TTC3 (tetratricopeptide repeat domain 3)
- ELF3 (E74 like ETS transcription factor 3)
- VMP1 (vacuole membrane protein 1)
- EIF5 (eukaryotic translation initiation factor 5)
- CYB5R3 (cytochrome b5 reductase 3)
- RREB1 (ras responsive element binding protein 1)
- RNF43 (ring finger protein 43)
- EIF4G1 (eukaryotic translation initiation factor 4 gamma 1)
- SLK (STE20 like kinase)
- RPL37A (ribosomal protein L37a)
- MPRIP (myosin phosphatase Rho interacting protein)
- MLEC (malectin)
- SVIL (supervillin)
- CD9 (CD9 molecule)
- TCF7L2 (transcription factor 7 like 2)
- TBC1D8 (TBC1 domain family member 8)
- PLEC (plectin)
- TGFBR2 (transforming growth factor beta receptor 2)
- HDGF (heparin binding growth factor)
- RPL28 (ribosomal protein L28)
- FAM120A (family with sequence similarity 120 member A)
- TMEM45B (transmembrane protein 45B)
- SET (SET nuclear proto-oncogene)

Decreased expression (100):
PTMA TMSB10 HSPA5 NPSR1 ATP1B1 RPL35A RPS24 HSP90B1 RPLP1 TPT1 RPL34 EPCAM S100A6 KDM3A CALM1 CALM2 CD55 RRBP1 IER3 IRF2BP2 ANXA2 KRT18 AGR2 LMNA MDM2
LAMA4 ABLIM1 KLF5 HNRNPAB SERINC5 HNRNPK TFRC DSG2 RPL4 CCND1 ARFGEF2 NIPBL YWHAZ AHNAK NFIA BCAT1 GCC2 NRN1 NPR2 YWHAB FERMT1 TFF3 HMGB1 RPL31 OGA
CDK6 TUBB SOX4 RPLP0 HNRNPH1 RPS5 ARF1 CBX3 RPL36AL GPHN PERP SLC35F3 BTG1 NPM1 RAB1A CCT8 RPL32 KPNB1 H3-3B UQCRQ NALF1 TMEM123 FUT8 PPP2R2A RPL19
RSL1D1 MATR3 RPL6 MXI1 RTN3 RBM39 PNRC1 TMEM135 HDAC2 ARPC2 HNRNPU CANX CRYBG1 NT5C2 NAMPT CEP95 RPL5 TAS2R14 SSR1 IGFL2 TAF1D EEF1D SLC38A1 ENOSF1 FHIT
